Gene set: Nfyc KD mouse GSE56838 sample 1343
Species: Mus musculus
Database: Enrichr library Gene Perturbations from GEO
Study: GSE56838
Set type: genes differentially expressed after knockdown, knockout, mutation or overexpression of the named gene
Resource: http://www.ncbi.nlm.nih.gov/geo/

Up-regulated or higher (365):
1500015A07Rik, 1700042O10Rik, 1700049E17Rik2, 1700100M05Rik, 2310076G05Rik, 2810001A02Rik, 3110040M04Rik, 5830408B19Rik, 9130008F23Rik, 9230114K14Rik, A630072M18Rik, AA414992, AA645497, Abhd4, Adgrb3, Adrb2, AF067061, AF067063, Ahnak2, AI428898, AK129341, Akr1c12, Akr1c13, Alyreffm10, Amfr,
Amotl1, Amotl2, Antxr2, Anxa1, Anxa3, Anxa8, Apol8, Aqp3, Arap2, Arf2, Arg2, Arhgef26, Atf3, AU015836, AU040972, AU046084, Bbs7, BC080696, Bex6, Bhmt, Bmal2, Bmi1, Bst1, Btbd18, Btg2,
Btla, C130073F10Rik, Ca4, Calcr, Cald1, Calml4, Cbr3, Ccdc158, Ccn1, Ccn2, Cd109, Cd200, Cd34, Cd55, Cdkn1a, Cdkn2a, Cdkn2b, Cfap263, Cfap69, Cgref1, Cited1, Cldn4, Cldn6, Clu, Cobll1,
Coch, Col5a2, Commd3, Cox7b2, Coxfa4l3, Cpeb1, Cpeb2, Cpne2, Cpne8, Cpz, Crabp2, Creld2, Crip2, Cryab, Csrp1, Cstdc1, Cubn, Cxcl16, Cyp26a1, D630023F18Rik, Ddit3, Ddit4l, Ddx4, Derl3, Dmkn,
Dmrtb1, Dnah7b, Dusp14, Dusp4, Dynlt3, Dzank1, Echdc3, Edn1, Eeig2, Efemp1, Ehd4, Eif1ad6, Enkur, Eomes, Esam, Ethe1, Ets1, F3, F5, Fam107b, Fam120aos, Fam124a, Fam217b, Fbp1, Fbp2,
Fbxw7, Fcgbp, Fgf5, Fgfbp1, Fgfbp3, Fhl2, Flvcr2, Foxj1, Gabra5, Gadd45g, Gata3, Gbp2, Gbp2b, Gcm1, Gm13043, Gm16136, Gm1995, Gm6176, Gm7969, Gpat3, Gpx2, Grip1, Gsn, Gsto1, Guca1a,
Gyg1, H19, H3c14, H3c15, H4c2, Hacd2, Hdgfl3, Hmga2, Hmgcll1, Hmox1, Hoatz, Hoxa1, Hsdl1, Hspb2, Ift70b, Il33, Inhca, Insm1, Itga8, Itgb2, Jun, Kbtbd3, Kcnk2, Kdr, Klf6,
Klhl42, Krt15, Krt18, Krt19, Krt7, Krt8, Krtap4-13, Krtdap, L3hypdh, Lactb, Lgals6, LHFP, Lhx9, LOC100041885, LOC664787, Lpar6, Ltb4r2, Lxn, Ly6a, Ly6c1, Ly96, Magea9, Magec2, Man2b1, Map3k5,
Marveld2, Mdm2, Mir22hg, Mlana, Mlf1, Mlkl, Mme, Morc4, Mpc1, Mpp4, Ms4a10, Muc17, Myl9, Naalad2, Ndn, Nefl, Nlrc5, Nmnat1, Nox4, Nppb, Nqo1, Nrip3, Nrk, Nsmaf, Nuak1,
Pam, Parm1, Parp4, Parva, Pcdh8, Pdgfrl, Pdlim2, Pdpn, Peg10, Perp, Phlda1, Phlda3, Phldb1, Phldb2, Pierce1, Pih1d2, Pla2g4a, Plac1, Plaur, Pld1, Plin2, Plpp3, Pmaip1, Pon3, Ppp1r36,
Pramel38, Procr, Prrg4, Ptgr1, Ptgs2, Ptpn14, Ptrh1, Pmp22, Rab32, Rassf6, Rb1, Rbbp6, Rbm46, Rbmy, Reg1, Rhox13, Rhox6, Ripk4, Rnf128, Rsph4a, Rtkn, S100a6, Sbsn, Scamp1, Scml2,
Scn3b, Sct, Sdc4, Sec16b, Selenop, Sema3c, Septin4, Serpina3m, Serpinb1b, Serpinb9b, Serpine2, Sfn, Slc22a23, Slc25a24, Slc25a31, Slc26a2, Slc30a2, Slc35f1, Slc38a6, Slc40a1, Slc4a11, Smad6, Smtnl1, Snai2, Sncg,
Snhg4, Snx16, Socs5, Sord, Sox2ot, Spa17, Spesp1, Spta1, Spz1, Sqstm1, Srgap2, Srsf12, St14, Stbd1, Stox1, Sycp1, Sycp2, Taf7l, Tagln, Tax1bp3, Tceal3, Tchh, Tcim, Tcstv1a, Tcstv2c,
Tcstv3, Tcstv6a, Tdpoz1, Tdrkh, Tek, Tent5c, Tex101, Tex15, Tex19.1, Tex19.2, Thbs1, Tinagl1, Tm9sf5, Tmcc3, Tmem130, Tmem45b, Tnfrsf12a, Lcp1, Tph2, Traf3ip2, Tram1l1, Ttc39a, Ttc8, Tusc1, Uba1y,
Ubtfl1, Unc45b, Usp17la, Usp27x, Vgll3, Vnn1, Vwa5a, Vwce, Wdr1, Wls, Wnt4, Zfhx3, Zfp352, Zfp362, Zfp560

Down-regulated or lower (235):
Xkr5, Tnfsf11, Rhox5, H3c2, Pgp, Mical1, Smarcd3, Msl3, Chac1, Gpt2, Ankmy2, Commd10, Dhcr7, Enpp4, Dhtkd1, Gm14434, Zfp810, Ccdc89, Iars1, 2210418O10Rik, Zfp119b, Fzd5, Ooep, Eddm13, Zic5,
Tmem256, Yif1a, Lefty2, Ebp, D030029J20Rik, Stmn2, Cripto, Xlr3b, Sdf2l1, Aifm1, Stard4, Anp32a, Smpdl3b, G3bp1, Tmtc4, Poglut2, Zic2, Rnf5, Ano9, Tmem160, Acat2, Zfp941, Ilf2, Smoc1, Cks1b,
Gtsf1l, H2ac23, Trh, Far1, Egr1, Cyp20a1, Sapcd2, A2m, Edf1, Gna15, Snhg3, Cdc25c, Mki67, Frmd4a, Ppp1r1a, Hspb6, Rcn3, Zfp599, Dnd1, Lactb2, Rad51c, Bnip3, Acot1, Pclaf, Pgk1,
Gm4349, Meioc, Spink1, Camkv, Atp10d, Slc6a15, Morn4, Ceacam20, Cyp39a1, Tekt1, Mrpl41, Pla2g1b, Hint2, Zbtb8b, Cdc25b, Mia, Zfp952, Smim13, 2210411A11Rik, Cdc14b, Otub2, Nkx6-3, Mterf2, Sptssa, Ndrg2,
Nphs1, Hpdl, Ndrg4, Gstt3, Zfp157, Slc2a8, Rbbp9, Zfp870, Pnrc2, Cdyl2, Arrdc2, Brwd3, Myl7, Cyb5b, Egln3, Aurkb, Wfs1, Pgghg, Mymx, 2510002D24Rik, Vash2, 2310043M15Rik, Scd2, Prkaca, Khdc3,
Ankrd37, Wbp1, Lrriq4, Ly75, Fbxo5, Mpnd, Ezh2, Rccd1, Pdgfrb, Zfp1006, Zfp846, Ehhadh, Sema4a, Arrdc4, Mcf2, Cdca7l, Elp4, Map10, Tubb2b, Nt5c, Acbd7, Frem2, Pycr1, Phf11d, Zdhhc12,
Phpt1, Aurkc, Lefty1, Pdcl, LOC102633824, Psat1, Traf2, Gpx7, Csad, Myo1f, Ccng2, Cabp4, Pfkp, Gli2, Fam111a, Bbs10, Polr3gl, Aass, Chsy1, Tnfsf13, Nono, Inhbb, Zfp472, Kdm4a, H2ax,
Amer1, Ergic1, Pck2, Smarca1, Tcl1, Fgf17, Dhdh, 9330199F22Rik, Gjb5, Pm20d1, D17H6S56E-5, Rab26os, Tmsb15l, Hsp90b1, Gm4924, Alkbh6, Atf4, Rec8, Zfp101, Cnpy1, Scd1, 2610318N02Rik, Zfp619, B4galnt4, Slc7a1, Slc7a3,
Blnk, Zfp74, Kyat3, Klhl13, Tspo, Ttpa, Actn3, Slc11a1, Gstm2, Dicer1, Pnpo, Uprt, Ivd, Zfp799, Slc5a4b, Gm2381, Styxl2, Slc47a1, Exosc1, Qdpr, Fgf15, Fxyd6, Prr23a3, Tceanc, Bst2,
H2-Q7, Zfp811, Smtnl2, Tm7sf2, Rassf7, Pimreg, Sfrp1, Porcn, Nlrp4a
